Organism: Homo sapiens
Source: Enrichr library L1000 Kinase and GPCR Perturbations
Set type: genes differentially expressed after knockdown, knockout, mutation or overexpression of the named gene
Resource: https://clue.io/

Up-regulated or higher (300):
AAK1, ACAD10, ACOT11, ADAM3A, ADAMTS20, ALX3, ANP32CP, AQR, ARHGEF7, ARVCF, ASMT, ATPAF2, AVPR1B, BCO1, BICRAL, BOK, BRS3, BTRC, C5AR2, C6orf47, CACNA1C, CACNA1G, CACNG2, CAPN10, CAPN6,
CCDC82, CCNJL, CD5L, CDC5L, CDIP1, CEACAM4, CELF3, CEP104, CEP41, CERK, CFAP410, CHST5, CLOCK, CMTR1, COX10, CPLANE2, CPTP, CRYBB2P1, CRYBG2, CSF1, CSN3, CTDSPL, CUEDC1, CUL7, DAGLA,
DFFB, DGCR2, DHRS12, DLGAP4, DNAJC4, DPP6, DRD3, DRICH1, EFNB1, EFR3B, EMX1, ESS2, EXTL2, EYA3, FAM204A, FAM66D, FBXO22, FBXO46, FKBP6, FLJ11292, FLJ11710, FOXP3, FRMD4B, FSHB, GABARAPL3,
GABRG3, GAS8-AS1, GDNF, GH1, GH2, GOLGA1, GOLGB1, GPALPP1, GPR161, GPR3, GPR45, GPR75, GPX5, GRIA1, GRIN2C, GRM1, GSTCD, GTPBP10, GUCY2D, H2AC15, H3C12, HES2, HHLA1, HIF3A, HNF4A,
HNF4G, HRH3, HS3ST3B1, HSF2BP, HSF4, HUNK, HYDIN, IFNA2, IFNA6, IFT38, IGSF9B, IL17A, IL25, JAK3, JPH2, KCNB1, KCNJ5, KDM8, KIAA1654, KIF25-AS1, KLF17P1, KLHL1, KLHL35, KMT2D, KRT19P2,
KRTAP1-3, KRTAP4-7, LARP7, LATS1, LCOR, LGALS13, LINC00474, LINC01963, LINC02249, LLPH, LOC100130741, LOC100272228, LOC647070, LOC92249, LRRC37BP1, MAGEB3, MAN1A2, MAPK11, MAPKBP1, MARK2, MATN1, MAX, MED20, MIER2, MIP,
MKRN3, MMP24, MMP27, MSH3, MSI1, MSR1, MTNR1B, MUSK, MYCNOS, MYO7B, NDOR1, NENF, NEU2, NEUROG3, NHLH2, NOL10, NPHP1, NR5A1, NUFIP1, ODAD2, OGFOD3, OR12D2, OR1F2P, OR2B2, OR2F1,
OR2J2, OR7C2, PAOX, PARP3, PATZ1, PAX4, PDCD1, PDE12, PDE1C, PDE4C, PDGFB, PDX1, PICK1, PKNOX2, PLCH2, PLEKHG3, PMS2P4, POFUT2, PRDM10, PRDM9, PREX2, PRUNE1, PSG1, PTCH2, PTGDR2,
QTMAN, RAB40A, RAB6B, RAD21L1, RANBP3, RARB, RARS2, RASSF8, RAX, RBFOX2, RFX3, RGS6, RHBDL1, RHO, RNF14, RNPEPL1, ROBO4, RPE65, RPS3, RRH, RTEL1, RUNX2, SARDH, SCIN, SCN2B,
SDK2, SEMA3D, SENP6, SH3GL1, SHCBP1L, SIGLEC8, SLC13A2, SLC25A17, SLC25A42, SLC34A1, SLC4A5, SLC5A4, SLC6A2, SLC6A7, SLC7A4, SNX13, SP3P, SPIN2A, SPTBN4, SSTR3, STX6, STXBP5L, SUGP1, SYF2, SYT12,
SYT13, TAAR2, TAF7L, TAOK2, TAS2R16, TAS2R7, TBL1Y, TBX1, TBX10, TBX4, TBX6, TBXA2R, TCAF1, TCL6, TEX41, THPO, THRA, TIMM8A, TJAP1, TNRC6B, TRAF3IP2, TRBV10-2, TRIM10, TRIM26, TRPM1,
TTC22, TTLL5, UBE3A, URB1, VIPR2, VPS45, WBP4, WFS1, WNT8B, WRNIP1, WSCD2, ZBTB22, ZFP36, ZFPL1, ZHX3, ZIC4, ZKSCAN3, ZKSCAN5, ZNF154, ZNF224, ZNF268, ZNF613, ZNF74, ZNF79, ZNF816

Down-regulated or lower (300):
PSME1, ATP6V0A2, P2RX2, POLR3F, SFRP5, AUNIP, CPNE6, ADISSP, POLR3E, INCENP, MIA2, MKLN1, CTRL, CENPT, NACA2, CENPM, OR1G1, GUCA1B, PRSS1, TAB1, CHMP4A, ANP32E, BIRC5, PIGO, CDK5R2,
BRCA1, KIF4A, ORC6, HMMR, FNDC8, OPA3, ISG20L2, SLC6A15, POLR2D, CPB2, CDT1, RNF126P1, PPIAL4A, MARS1, PKD2L2, SRCAP, CASP9, GTF2A1, PHF24, MYC, IRGC, JPH3, IAPP, TGFBI, LOC100287590,
TRPV1, SNW1, ZPR1, CTRC, ANXA7, CHTOP, CNOT9, GART, ALOX12B, CPA1, POU6F1, SCRT1, LOC81691, PEX13, POLD1, AHCTF1, KCNQ3, MTA2, RHBDD3, DHODH, TTC21B, CSPG5, CCT8, DOC2A, DDX28,
MRPL41, IFT25, ST6GAL1, ASIC2, AOC2, TIMELESS, XRCC3, GCC1, ERBB3, CAMKK2, USP49, DEDD, GTSE1, XPO4, FOXN1, FANCG, CBARP, PELP1, CKS1B, NOL6, GUCY1B2, IPO8, CBL, SCN8A, ABI2,
POU3F1, SCTR, NEIL3, ALKBH1, PPEF1, CDKN2D, PIERCE1, COLQ, CHAF1B, PRKAA2, MRE11, KAT8, CRACDL, LOC202181, PSPN, CLASP2, SDHB, SLC7A5, CENPO, ANGPTL7, KCNJ14, ASIC3, NFKBIB, BLMH, YY1,
LIMK1, COL19A1, STIL, AKAP8L, CLTA, PPP1R2, TREX2, NCAPH2, EXOSC7, CRYBA4, NFX1, INS, TOP3A, ROS1, TRIM3, GNL3L, UGGT1, H2BC15, PFN1, MKI67, ZBTB5, FXYD7, HROB, CORT, KIF22,
SEC61A2, CRHR2, SDF2, SCCPDH, CDK13, LGALS14, CELA3A, ADRA1B, RBMY2FP, HOXD12, UCP3, FBXO41, PLA2G2E, TACR1, VRK1, DPY19L1P1, DCAF15, TRAIP, UBAP1, UBAP2, NCLN, AGO1, KIF2C, BMP3, PRKCG,
HUWE1, SPAG9, OR2S2, CDH20, EML3, GEMIN4, KLK15, ATF7IP, CDC25C, RPA2, ASF1B, FCGR1A, KSR1, SMURF1, SNRPA1, HYAL3, POU6F2, CDC25B, SNIP1, BRF1, ATP11A, SLCO5A1, TOP2A, PNLIP, FGF12,
UBE2C, NDC1, INSL6, PTPN21, FRMPD1, CUZD1, CELA3B, RNF170, HOXC13, RPLP0, NRF1, STX11, FOXD2, TRIM17, ARID4B, POLG, NIN, ZNF324B, CHIA, CDKL2, ATXN2L, SH2D3A, SIGLEC7, DUS2, GTPBP3,
GNG3, HNRNPDL, DGKE, FBXO24, OAZ1, PRICKLE3, CDC25A, ANKMY1, UPF2, RAB3D, MTSS2, RPS29, CDC123, DLX4, NAA50, TONSL, FGF22, TMC7, HEATR1, RMND5A, ARIH2, ATAD5, RRP8, TROAP, PGS1,
LYZL6, CD300C, TRMO, PIN1P1, APAF1, NOCT, CDK1, MKRN7P, CHAF1A, FADS1, NUDC, SAP30, NXT1, VPS33B, TEDAR, TPX2, HIRIP3, VCP, AKAP6, DLGAP2, OPRL1, CREBBP, PPIA, IL27RA, CYP2A7P1,
PKMYT1, SGF29, MAPK1, PLA2G3, FGF6, PHTF2, PSMG1, H2AX, KLHL36, NEMP1, INTS15, CSGALNACT2, SYMPK, ZBTB7C, OSGIN2, MTAP, STEAP4, TPT1, FSHR, BRAF, IL37, IRF3, SMPD2, BUB1, AMBP

Gene list: PIK3R4 knockdown 96h A549
